Set: Trifluridine_NCI-H2122
Species: Homo sapiens
Database: Harmonizome dataset Tahoe Therapeutics Tahoe 100M Perturbation Atlas
Description: Trifluridine perturbation in NCI-H2122 cell line (Tahoe Therapeutics)
Set type: drug perturbation
Association: gene-drug perturbation associations by differential expression of gene following drug perturbation
Measurement: gene expression by RNA-seq

Increased expression (100):
- TXNRD1 (thioredoxin reductase 1)
- BACE2 (beta-secretase 2)
- KYNU (kynureninase)
- LMO7 (LIM domain 7)
- MT2A (metallothionein 2A)
- ITGA2 (integrin subunit alpha 2)
- EGFR (epidermal growth factor receptor)
- HSP90AA1 (heat shock protein 90 alpha family class A member 1)
- FTL (ferritin light chain)
- ELL2 (elongation factor for RNA polymerase II 2)
- PABPC1 (poly(A) binding protein cytoplasmic 1)
- RAD51B (RAD51 paralog B)
- RIGI (RNA sensor RIG-I)
- MYO10 (myosin X)
- HERC4 (HECT and RLD domain containing E3 ubiquitin protein ligase 4)
- NR3C1 (nuclear receptor subfamily 3 group C member 1)
- ROBO2 (roundabout guidance receptor 2)
- BZW1 (basic leucine zipper and W2 domains 1)
- FTH1 (ferritin heavy chain 1)
- VIM (vimentin)
- ANO6 (anoctamin 6)
- USP53 (ubiquitin specific peptidase 53)
- RPS12 (ribosomal protein S12)
- HSP90AB1 (heat shock protein 90 alpha family class B member 1)
- VGLL3 (vestigial like family member 3)
- SEMA3C (semaphorin 3C)
- RPS17 (ribosomal protein S17)
- ATP2B1 (ATPase plasma membrane Ca2+ transporting 1)
- IMMP2L (inner mitochondrial membrane peptidase subunit 2)
- NDRG1 (N-myc downstream regulated 1)
- AREG (amphiregulin)
- ARHGAP5 (Rho GTPase activating protein 5)
- ENO1 (enolase 1)
- BTG1 (BTG anti-proliferation factor 1)
- B2M (beta-2-microglobulin)
- SYNE2 (spectrin repeat containing nuclear envelope protein 2)
- NFAT5 (nuclear factor of activated T cells 5)
- IGF1R (insulin like growth factor 1 receptor)
- CRIM1 (cysteine rich transmembrane BMP regulator 1)
- IGF2BP2 (insulin like growth factor 2 mRNA binding protein 2)
- MCL1 (MCL1 apoptosis regulator, BCL2 family member)
- STK17A (serine/threonine kinase 17a)
- PPP3CA (protein phosphatase 3 catalytic subunit alpha)
- RSAD2 (radical S-adenosyl methionine domain containing 2)
- LIMCH1 (LIM and calponin homology domains 1)
- TM4SF1 (transmembrane 4 L six family member 1)
- IGF2 (insulin like growth factor 2)
- S100P (S100 calcium binding protein P)
- RNF19A (ring finger protein 19A, RBR E3 ubiquitin protein ligase)
- AKAP12 (A-kinase anchoring protein 12)
- ZKSCAN1 (zinc finger with KRAB and SCAN domains 1)
- RPS24 (ribosomal protein S24)
- OASL (2'-5'-oligoadenylate synthetase like)
- CXCL8 (C-X-C motif chemokine ligand 8)
- MACC1 (MET transcriptional regulator MACC1)
- LOC102724023 (glutamine amidotransferase class 1 domain containing 3B)
- MAGI2 (membrane associated guanylate kinase, WW and PDZ domain containing 2)
- C6orf132 (chromosome 6 open reading frame 132)
- STC1 (stanniocalcin 1)
- CYP1B1 (cytochrome P450 family 1 subfamily B member 1)
- RPL5 (ribosomal protein L5)
- ARMH4 (armadillo like helical domain containing 4)
- THSD4 (thrombospondin type 1 domain containing 4)
- EIF3A (eukaryotic translation initiation factor 3 subunit A)
- RNF213 (ring finger protein 213)
- KCNH8 (potassium voltage-gated channel subfamily H member 8)
- RABGEF1 (RAB guanine nucleotide exchange factor 1)
- RALGAPA2 (Ral GTPase activating protein catalytic subunit alpha 2)
- PHLDB2 (pleckstrin homology like domain family B member 2)
- ALCAM (activated leukocyte cell adhesion molecule)
- LAMA4 (laminin subunit alpha 4)
- PALM2AKAP2 (PALM2 and AKAP2 fusion)
- RND3 (Rho family GTPase 3)
- ABL2 (ABL proto-oncogene 2, non-receptor tyrosine kinase)
- RPL37 (ribosomal protein L37)
- PARP4 (poly(ADP-ribose) polymerase family member 4)
- CLIP1 (CAP-Gly domain containing linker protein 1)
- AKAP13 (A-kinase anchoring protein 13)
- PERP (p53 apoptosis effector related to PMP22)
- BHLHE40 (basic helix-loop-helix family member e40)
- AEBP2 (AE binding protein 2)
- GAPDH (glyceraldehyde-3-phosphate dehydrogenase)
- WWC1 (WW and C2 domain containing 1)
- SAMD4A (sterile alpha motif domain containing 4A)
- HECTD1 (HECT domain E3 ubiquitin protein ligase 1)
- PHF3 (PHD finger protein 3)
- CSNK1A1 (casein kinase 1 alpha 1)
- NPAS2 (neuronal PAS domain protein 2)
- FMN1 (formin 1)
- TJP1 (tight junction protein 1)
- ZNF654 (zinc finger protein 654)
- ASPH (aspartate beta-hydroxylase)
- GSK3B (glycogen synthase kinase 3 beta)
- RPS16 (ribosomal protein S16)
- TMSB10 (thymosin beta 10)
- RPL28 (ribosomal protein L28)
- R3HDM2 (R3H domain containing 2)
- UGCG (UDP-glucose ceramide glucosyltransferase)
- DNAJC15 (DnaJ heat shock protein family (Hsp40) member C15)
- PRKCA (protein kinase C alpha)

Decreased expression (100):
GRB10, PDE4D, IGFBP3, AHNAK, MMAB, ERRFI1, MAML2, CEMIP, ESYT2, ATOSA, FDPS, ABCG1, SHB, CD2AP, ATP2C2, IQGAP1, SLC24A3, RIOK3, PTPRM, WARS1, FAM13A, MMP1, COL6A3, SND1, ADGRB3,
MYOF, MDM2, SF3B2, RBPJ, GARS1, BRWD1, SETD5, HELZ, MIDN, SLC5A3, PDE3A, DHRSX, GPCPD1, ARHGAP32, MXD1, PLAUR, S100A8, GRB7, TRA2A, MAST4, TC2N, TMEM41B, HMGCS1, HOMER1, NEDD4L,
SREBF2, ANXA1, KDM3A, PLEKHA5, ASAP1, FRMD5, PTPN12, SRPK2, KMT2C, ITGB4, THOC2, USP3, ANKRD28, AGFG1, ZNF609, CA12, RREB1, CDYL, ADAMTS6, DIAPH2, NCOA3, TACC2, PSD3, ATP13A3, FBXO34,
ITGA5, RBM39, WASF2, PAIP2, TAS2R14, CLINT1, PAPOLA, SCD, PDS5A, KDM7A, CDH13, USP15, PCBP2, HPCAL1, CD44, VPS13C, ARFGEF1, TMEM123, SDK1, OSBPL10, ZBTB20, JUP, TMEM263, BRIP1, ZNF638
